Organism: Homo sapiens
Source: Enrichr library LINCS L1000 Chem Pert
Set type: genes differentially expressed after treatment with a drug or compound
Resource: https://clue.io/

Up-regulated or higher (59):
- CDKN1C (cyclin dependent kinase inhibitor 1C)
- HEBP1 (heme binding protein 1)
- SH3BP5 (SH3 domain binding protein 5)
- TMEM106C (transmembrane protein 106C)
- HLF (HLF transcription factor, PAR bZIP family member)
- DSG2 (desmoglein 2)
- CCDC106 (coiled-coil domain containing 106)
- EPHA3 (EPH receptor A3)
- CTBS (chitobiase)
- GDF10 (growth differentiation factor 10)
- CSF2RA (colony stimulating factor 2 receptor subunit alpha)
- CAPZA2 (capping actin protein of muscle Z-line subunit alpha 2)
- RAC2 (Rac family small GTPase 2)
- TSPAN3 (tetraspanin 3)
- ATP2B1 (ATPase plasma membrane Ca2+ transporting 1)
- NUP188 (nucleoporin 188)
- RBMX (RNA binding motif protein X-linked)
- CMKLR1 (chemerin chemokine-like receptor 1)
- DNAI2 (dynein axonemal intermediate chain 2)
- ACSBG1 (acyl-CoA synthetase bubblegum family member 1)
- CD84 (CD84 molecule)
- KBTBD2 (kelch repeat and BTB domain containing 2)
- GTSE1 (G2 and S-phase expressed 1)
- XPNPEP2 (X-prolyl aminopeptidase 2)
- SPDL1 (spindle apparatus coiled-coil protein 1)
- HNRNPAB (heterogeneous nuclear ribonucleoprotein A/B)
- APOE (apolipoprotein E)
- TSC22D3 (TSC22 domain family member 3)
- HLTF (helicase like transcription factor)
- CAPN6 (calpain 6)
- CYB5B (cytochrome b5 type B)
- P4HTM (prolyl 4-hydroxylase, transmembrane)
- MYO1F (myosin IF)
- ADM (adrenomedullin)
- TCERG1 (transcription elongation regulator 1)
- ADAM17 (ADAM metallopeptidase domain 17)
- HDC (histidine decarboxylase)
- CEP72 (centrosomal protein 72)
- ASXL2 (ASXL transcriptional regulator 2)
- EDEM3 (ER degradation enhancing alpha-mannosidase like protein 3)
- C2 (complement C2)
- AP1M2 (adaptor related protein complex 1 subunit mu 2)
- PIGB (phosphatidylinositol glycan anchor biosynthesis class B)
- MYLK (myosin light chain kinase)
- JPT2 (Jupiter microtubule associated homolog 2)
- DNASE1L1 (deoxyribonuclease 1 like 1)
- CCL18 (C-C motif chemokine ligand 18)
- UBE2J1 (ubiquitin conjugating enzyme E2 J1)
- CREB1 (cAMP responsive element binding protein 1)
- POP4 (POP4 ribonuclease P/MRP subunit)
- HCN2 (hyperpolarization activated cyclic nucleotide gated potassium and sodium channel 2)
- PPIL2 (peptidylprolyl isomerase like 2)
- CENPS (centromere protein S)
- INTS3 (integrator complex subunit 3)
- AKR1B1 (aldo-keto reductase family 1 member B)
- FDFT1 (farnesyl-diphosphate farnesyltransferase 1)
- ASIC2 (acid sensing ion channel subunit 2)
- ANXA11 (annexin A11)
- CYP4A11 (cytochrome P450 family 4 subfamily A member 11)

Down-regulated or lower (21):
ADD3, PHC1, NBR1, APEH, CHML, ACTL7A, CCNC, MEIS3P1, PRKCI, ATXN1, PROS1, MAP2K2, PNLIPRP2, PTPRJ, PRDM5, NCR3, NR0B2, ARL6IP4, OTOF, KNL1, NR0B1

Gene set: CPC004 HT29 6H-nocodazole-10.0
